Gene set: CPC014 MCF7 6H-v4877-10.0
Species: Homo sapiens
Database: Enrichr library LINCS L1000 Chem Pert
Set type: genes differentially expressed after treatment with a drug or compound
Resource: https://clue.io/

Up-regulated or higher (89):
AASS, ADCYAP1, ADH5, ADRA2A, AGAP2, AKR7A2, ALDH4A1, AMDHD2, ANXA11, APC, ARHGAP35, ARID5B, ART1, ART4, ATP5F1D, ATP5MJ, B4GALNT1, BAG4, BCL7A, BTN2A2, C1orf116, C1orf54, C6orf62, CACNA1I, CACNG4,
CACNG5, CARMIL1, CCND2, CDC20, CDC42BPA, CHI3L1, COPZ2, CRB1, DGCR11, DHRS7, DHX40, DNAAF2, DSTN, DYRK2, EGFR, EHD2, EIF1AX, ELF5, EPB41L2, EPHA3, FAM174C, FGF5, FGF6, FMO2, FOXF1,
FOXG1, FRY, FUT7, GABRA2, GALNS, GCFC2, GLP2R, GOLGA2, GPR107, GPRC5C, GTF2E2, H2BC21, HDAC6, HEMK1, HERC6, HNF4G, HOMER2, INKA2, JPT2, KCNK1, KLHL21, LAMB1, LAP3, NOX4, NRSN2,
NRTN, PGM1, PMVK, PNP, PTPRF, RAB3GAP2, RASL12, REG1CP, SLC35A1, SPAG7, SYK, THY1, WASHC4, XBP1

Down-regulated or lower (58):
- IGHM (immunoglobulin heavy constant mu)
- COIL (coilin)
- CRYBB1 (crystallin beta B1)
- FEZ2 (fasciculation and elongation protein zeta 2)
- NAXD (NAD(P)HX dehydratase)
- ARPC2 (actin related protein 2/3 complex subunit 2)
- DECR2 (2,4-dienoyl-CoA reductase 2)
- AMZ2 (archaelysin family metallopeptidase 2)
- CBX3 (chromobox 3)
- COBLL1 (cordon-bleu WH2 repeat protein like 1)
- CASQ2 (calsequestrin 2)
- ARF6 (ARF GTPase 6)
- DKC1 (dyskerin pseudouridine synthase 1)
- IFNGR1 (interferon gamma receptor 1)
- PLPP1 (phospholipid phosphatase 1)
- AOAH (acyloxyacyl hydrolase)
- TASOR (transcription activation suppressor)
- IL17RC (interleukin 17 receptor C)
- AHNAK (AHNAK nucleoprotein)
- CBFA2T2 (CBFA2/RUNX1 partner transcriptional co-repressor 2)
- CRK (CRK proto-oncogene, adaptor protein)
- FXYD5 (FXYD domain containing ion transport regulator 5)
- CEACAM3 (CEA cell adhesion molecule 3)
- BDH1 (3-hydroxybutyrate dehydrogenase 1)
- KLK8 (kallikrein related peptidase 8)
- COPB2 (coat protein complex I subunit beta 2)
- CDHR1 (cadherin related family member 1)
- CLTA (clathrin light chain A)
- VCAN (versican)
- GRID2 (glutamate ionotropic receptor delta type subunit 2)
- ACAA1 (acetyl-CoA acyltransferase 1)
- EHD2 (EH domain containing 2)
- PRKACA (protein kinase cAMP-activated catalytic subunit alpha)
- EZR (ezrin)
- NGRN (neugrin, neurite outgrowth associated)
- RPL39L (ribosomal protein L39 like)
- EVA1B (eva-1 homolog B)
- CHEK2 (checkpoint kinase 2)
- DBR1 (debranching RNA lariats 1)
- CRISP3 (cysteine rich secretory protein 3)
- POP4 (POP4 ribonuclease P/MRP subunit)
- HSPA1L (heat shock protein family A (Hsp70) member 1 like)
- FASTKD1 (FASTK mitochondrial RNA regulator 1)
- JMJD7 (jumonji domain containing 7)
- EXOSC5 (exosome component 5)
- ERAL1 (Era like 12S mitochondrial rRNA chaperone 1)
- C5 (complement C5)
- GPATCH3 (G-patch domain containing 3)
- NOTCH1 (notch receptor 1)
- CDK4 (cyclin dependent kinase 4)
- AGGF1 (angiogenic factor with G-patch and FHA domains 1)
- TSPAN4 (tetraspanin 4)
- XK (X-linked Kx blood group antigen, Kell and VPS13A binding protein)
- BCKDHB (branched chain keto acid dehydrogenase E1 subunit beta)
- CD320 (CD320 molecule)
- ABI2 (abl interactor 2)
- C1QBP (complement C1q binding protein)
- GPR85 (G protein-coupled receptor 85)
